# CRCGN010_HEPG2_24H:H20

Organism: Homo sapiens
Source: Harmonizome dataset Carcinogenome Chemical Perturbation Carcinogenicity Signatures
Set type: small molecule perturbation
Association: gene-small molecule perturbation associations by differential expression of gene following small molecule perturbation
Measurement: gene expression by L1000 assay

etodolac 20.0 um perturbation at 24 h in HEPG2 (Carcinogenome)

Increased expression (39):
P4HTM, AMDHD2, RPP38, GSTZ1, ADGRE5, MYLK, INPP4B, CLPX, ABCC5, UBQLN2, CARMIL1, ANO10, TAC4, DIPK1A, FZD7, MTPAP, KDM5A, TSPAN6, ZFP36, DDX42, MKNK1, VGLL4, MCM3, LPAR2, RFC5,
HSPA8, GSK3B, PMM2, TEX10, CTNNB1, RWDD2A, MCM10, IFT88, RAB11FIP1, HNRNPF, ERP29, BARD1, HSPA14, PFKP

Decreased expression (42):
LDHD, CCNB2, GNAS, GOLT1B, HSD17B11, IARS2, NT5DC2, PPP2R3C, DSG2, SLC35F2, PLEKHJ1, HERPUD1, CASP7, SLC7A5, ZNF586, CBFA2T3, MAPK13, LSM5, DNMT1, DNAJB6, IL3, IAPP, RFC2, EDN3, PDZD2,
ADTRP, SCNN1B, OGDH, TXNDC9, DIPK2B, ITGB6, THSD4, PCBP3, RAB11FIP3, PDS5A, TAPT1, PPOX, H2BC17, PLA2G1B, ECEL1, NIPSNAP3B, TCF12
